Organism: Homo sapiens
Source: Enrichr library RNAseq Automatic GEO Signatures Human
Set type: genes differentially expressed between conditions of a GEO RNA-seq study

Up-regulated or higher (249):
A1CF, ABCG2, ABHD14B, AC027612.6, AGFG2, AHCYL2, AL589743.1, ALPG, AMIGO2, ANKRD20A9P, AQP8, ARRDC2, ATG9B, B3GALNT2P1, BAMBI, BDNF, BHLHE40, BIRC7, BP-21264C1.1, C2CD2, C2CD3, CCDC71L, CCDC9B, CCR1, CCR5,
CCRL2, CCS, CD68, CD70, CEACAMP1, CEACAMP10, CEACAMP11, CHD5, CLEC11A, CLN3, CMB9-22P13.1, CPHL1P, CPNE5, CRYGC, CSRP1, CT476828.20, CTB-25J19.1, CTSF, CTSO, CYP4F12, CYP4F2, CYP4F22, DAO, DCSTAMP, DDX3Y,
DLX4, DSP, DUXAP8, DUXAP9, ECM1, EDEM2, EIF1AY, EMP1, EPS8L3, ERI1, ERO1A, ERRFI1, ETHE1, EVA1A, EXTL1, F2R, F2RL1, F2RL2, FAM110B, FEV, FGF11, FHL2, FOXRED2, FPGT, FUCA1,
GCHFR, GNPNAT1, GPRC5A, GRN, GSG1, GSTM5, HAGHL, HIC1, HOXA10, HOXA11, HOXA6, HOXA7, HOXA9, HOXB13, HOXB4, HOXC10, HOXC11, HOXC13, HOXC4, HOXC5, HOXC6, HOXC8, HOXC9, HOXD3, HOXD8,
IFI35, IGKV1OR-2, IGLJCOR18, INPP4B, ISG15, ITGAV, KCNE4, KCNJ16, KDM5D, KREMEN2, KRT75, LEUTX, LGALS3, LHX6, LIF, LLNLR-285B5.1, LPIN3, LRP10, LRRC20, MAP9, MBD3L2, MBD3L3, MBD3L5, MFSD12, MITF,
MLLT6, MOSPD1, MPG, MROH1, MS4A6E, MYL12B, MYOC, NBEAP3, NEK9, NEURL1, NLGN4Y, NUPR1, NXPH3, OSGIN1, OVCH2, PAQR7, PEG3, PHKA1, PITX1, PKD1L2, PLAC8, PLB1, PLD6, PLP2, PNMA6B,
POC1B, POLL, PPME1, PRAC2, PRAMEF14, PRAMEF2, PRAMEF5, PRAMEF8, PRKAG2, PRKG1, PSG1, PSG10P, PSG11, PSG2, PSG3, PSG4, PSG5, PSG6, PSG7, PSG8, PSG9, PTCHD3P1, PYGM, RAB32, RBPJ,
RETSAT, RFPL4A, RFPL4AL1, RHOBTB1, RIMS2, RNASEK, RP11-119J18.1, RP11-23J18.1, RP11-241F15.1, RP11-241F15.7, RP11-329A14.1, RP11-381O7.3, RP11-493L12.6, RP11-504P24.3, RP11-515E23.1, RP11-597A11.4, RP11-794P6.2, RPL27AP5, RPS16P9, RPS4Y1, RWDD2B, S100A2, SAT1, SERPINF1, SETDB2,
SKIC8, SLC16A3, SLC45A1, SNX18P12, SNX18P13, SNX18P26, SOX15, SPAG16, SPATS1, SPP1, SSH1, SSU72L4, TDO2, TEKT4P2, TGFB1, TGM2, THRSP, TM4SF1, TMBIM1, TMSB4Y, TP53TG3D, TRIM43CP, TRIM48, TRIM55, TRIM64,
TRPS1, TRPV2, TSEN34, TSPAN10, TXLNGY, TXNRD1, TXNRD2, TYK2, UCP2, UGCG, USP26, USP9Y, UTY, VMP1, WHRN, XRCC4, ZFY, ZG16B, ZNF114, ZNF667, ZNF717, ZSCAN4, ZSCAN5B, ZSCAN5DP

Down-regulated or lower (250):
AASS, ABCD3, ABLIM1, ACVR2B, ADGRA3, AMOTL1, ANP32E, AP000347.2, AP1S2, ARHGAP32, ARHGEF11, ARID1A, ARID2, ATP1B2, BBX, BCAT1, BEX5, BTF3L4, C1orf226, CA8, CABIN1, CACHD1, CAPRIN1, CASP8AP2, CCDC14,
CDC6, CDO1, CECR2, CENPF, CENPQ, CENPU, CENPV, CEP350, CEP41, CEP85, CHCHD7, CLIC4, CLMN, CLSPN, CSDE1, CSRP2, CTCF, CTNNB1, CTSZ, CUX2, CYP2C8, CYYR1, DCBLD1, DCBLD2, DEK,
DHX9, DIAPH2, DIPK2A, DLGAP5, DNMT3A, DNTTIP2, DOCK4, DTL, DYNLT3, E2F3, EIF1AX, ENAH, ENPP4, ENTREP2, EPDR1, FAM111B, FAM184A, FARP1, FOXP1, FSCN1, G3BP2, GALNT17, GALNT8, GDI2, GFOD1,
GLDC, GON4L, GRIP1, GSTK1, GTF2IP1, H3-3A, H3P6, HAUS6, HDAC2, HMGB1, HNRNPD, HNRNPDL, HNRNPH1, HNRNPU, IDH2, INPP5F, IPO9, IREB2, IRS2, ITGA7, KCTD3, KDM1A, KIF11, KIF13B, KIF15,
KLHL23, KNTC1, LARGE1, LBR, LCMT2, LDB2, LMO4, LPAL2, LRRC3B, LRRC9, LRRCC1, MAGED4, MAGED4B, MAGEL2, MAP10, MAP3K1, MAPDA, MARCKSL1, MAST4, MASTL, MCM10, MDC1, MED12L, MGAT5, MIDN,
MIS18BP1, MRFAP1L1, MTMR9LP, MYCN, MYH10, NASP, NDN, NECAB1, NKTR, NOS1AP, NR6A1, NUCKS1, NUDT10, NUP133, ODAD2, ORC1, PANX1, PARP8, PBX1, PCYT1B, PDE7A, PDS5B, PELI1, PHACTR4, PKD1P5,
PLAG1, PLEKHA7, PLEKHO1, PLPP3, POGZ, PRAG1, PRKD1, PRKD3, PRRC2C, PRUNE2, PTBP2, PTER, PUM1, RAB3IP, RBBP4, RBBP7, RBM8A, RIF1, RNF138, RNF220, RP11-1070B7.2, RP11-1070B7.3, RTKN2, SACS, SCG5,
SECISBP2, SEPTIN10, SERPINE2, SINHCAF, SKI, SLC13A3, SLC2A13, SMAD1, SMARCB1, SMARCC1, SMC1A, SMC4, SMG7, SPEN, SPINK5, SPRY2, SRP9, SRSF10, STK17B, SUMO3, SYNE2, TCERG1, TCF7L2, TDG, TEAD2,
TENM3, THEM4, THRAP3, TLE1, TMEM98, TNRC6A, TPR, TRIM33, TRIM59, TRIM71, TSPAN11, TSPAN14, TUBB, TUSC1, UBA1, UBAP2L, UFC1, USP33, UTRN, VANGL2, XKR6, XKR8, ZBTB33, ZFP69, ZHX2,
ZNF107, ZNF121, ZNF195, ZNF222, ZNF223, ZNF234, ZNF273, ZNF286A, ZNF300, ZNF320, ZNF334, ZNF354C, ZNF423, ZNF426, ZNF43, ZNF431, ZNF493, ZNF532, ZNF678, ZNF721, ZNF724, ZNF826P, ZNF85, ZNF90, ZNF93

Gene list: Mswi Smarcb1 Smarcb1-Null Settings GSE124903 1
Study: GSE124903
